Gene set: GLYATL1
Species: Homo sapiens
Database: Harmonizome dataset LINCS L1000 CMAP CRISPR Knockout Consensus Signatures
Description: glycine-N-acyltransferase like 1 (NCBI Entrez Gene Database, 92292)
Link: https://ncbi.nlm.nih.gov/gene/92292
Set type: gene perturbation
Association: gene-gene associations by differential expression of gene A following perturbation of gene B
Measurement: gene expression by L1000 assay

Increased expression (248):
RPS4Y1, GNAS, THBS1, FIS1, CYP1B1, DHDDS, PLOD2, SCD, PRDX4, TNC, RELB, FADS1, SERPINE2, IKBKE, CRLF1, NACC2, CDCA4, COLEC12, TIMM22, FUCA1, PTP4A2, IKZF1, TMEM255A, PRKAR2B, EMP3,
ALDH1A3, AMIGO2, MUC4, CD4, SUCLG2, SPOCK1, GREM1, MOXD1, SDC3, PCP4, RPS27L, COL11A1, CLGN, PIR, MAGEA3, CTSK, KCNS3, MEIS2, TENT5A, KDELR3, ITGAV, PYCR1, PLAAT3, CCNG1, DLK1,
TMX4, AKR7A2, BTBD3, ITPR3, ACOT9, APOC2, ASCL1, SMARCA1, TUBB2B, MXRA8, KIF1A, TBL1X, NPM3, NBL1, MDK, CROCCP2, PDGFRL, ABCC4, NR2F1, DUT, PPIB, SFRP1, DPM3, RTN3, USP48,
PCGF2, RNASE1, NDUFB1, ETFB, DNMT3B, LAPTM4B, SERF2, ISL1, FKBP14, RDH11, SCD5, ELOVL5, ARHGAP6, SEMA3C, KDM5D, TMEM14B, F5, ZBTB18, CCNI, AK1, CD38, CCL20, LGALS13, ASS1, DDR2,
ADIPOQ, ZBED1, SFXN3, SRPX2, ENPP1, ZCCHC24, ANP32B, BAG2, VCAN, FBN2, ENTPD4, CYP51A1, CDKN2C, UBL3, NLGN4X, WSB1, PHLDA2, COX7B, SCAND1, RBM3, AKR7A3, LOXL2, PRR7, SEC23A, FAM30A,
DBN1, PCNA, TNS3, DDX11, SYT11, SLIT2, PPIE, SCRG1, ELOB, KCNN2, COTL1, TGFB1I1, RAPSN, TSPAN15, TMC5, AZF1, CTPS1, ZNF432, UROD, TMEM106C, MRPL20, COL10A1, OLFM4, DKK1, HMGB3,
STEAP3, STK39, PTGIS, ERLIN2, TGFBI, LMO3, IL7R, BPIFA1, TPST1, CCP110, DDX42, PFDN4, VKORC1, PRKACB, SNX7, FKBP10, NAA40, CD320, PDGFC, SAC3D1, PDPK1, MLF1, CXCL8, RRAS, CEP170,
INSIG1, GYG2, FOXF1, S100B, FAM114A1, HDAC1, PHLDA1, DPYSL3, NR2F6, CBS, JUND, CYP2B6, C11orf24, PLS3, LYN, SOX11, LOX, F13A1, MAB21L2, SELENOF, ATP10B, LDOC1, NTM, TMED1, RNF144A,
ZBTB40, TSPO, ROBO1, EPHX1, ARHGAP15, ADAMDEC1, FAM171A1, COL9A3, S100A4, LCP1, TMEM59, BRD8, ZNF318, ANPEP, SLC25A15, SFRP4, ADAM9, PARK7, MBL2, KANK2, TBC1D16, DACT1, TACC3, PPP2R2B, IRF4,
EIF5A, CYB5R3, ARID4A, PPP1R8, AURKA, RPS14P3, PHYH, EFEMP1, COL5A2, CNOT9, LITAF, TFR2, ABHD4, SDF4, EPB41L4B, ARL6IP1, ATP5ME, GAP43, RFK, HDC, PHACTR2, SLC35D2, S100PBP

Decreased expression (250):
SCGB1D2, CA2, SCGB2A2, KRT14, SCGB2A1, KRT5, CSTA, XIC, TACSTD2, IFI27, AQP3, KRT15, KRT6A, KRT17, SPARCL1, HSPA1A, CLCA2, SLC1A1, LTF, GJA1, SERPINB2, GSTA1, NRCAM, TPD52L1, RGCC,
SGK1, PDZK1, PI3, S100A7, YBX3, PAK1, SPRR1B, CALML3, S100A8, KRT6B, ITGA6, MNAT1, GALNT6, IFI16, SH3YL1, CCND2, CD40, COXFA4L2, AKR1B10, ID4, ADM, CX3CL1, NDRG1, TTN, BBOX1,
LDB2, CRYAB, PODXL, VNN1, SLPI, CRYBG1, HSPA6, CRK, EDNRB, ACTA1, JCHAIN, GAB2, RHOB, MYBPC1, ECM1, ALDH3B2, TNNC1, KYNU, LY6D, PDZK1IP1, TSPAN13, SPRR2B, PPP1R13B, TRIM29, UVRAG,
CORO1C, KRT16, KLK5, IRF7, CRABP2, RRAS2, MYL1, CRCT1, VWF, IL1RN, H2AC6, SULT1C2, KLHL41, AKR1C3, ALCAM, GSTP1, SERPINB3, IL1R2, CYP26B1, RBM47, DSG1, MAP7, FLT1, MEF2C, TP63,
MMP7, TSPAN7, AQP1, KLK11, RNH1, CD93, THBD, IRF6, NTRK2, A2M, EMCN, GLUL, H2BC5, RAB11FIP1, PLVAP, DSP, ZNF395, TBX2, ENPP2, LGALS2, NFATC3, GABRP, TNFSF10, ATP11B, IFI44,
MREG, MZB1, LPAR6, KRT13, CAV1, ASAP1, SERPINA1, KLK10, DSG3, VTCN1, COG7, TNNC2, ARMCX2, BTG1, HK2, ABCG1, RCBTB2, TBC1D9, GALNT14, HMGCS2, PLIN2, TPD52, MPZL2, MYL2, KCTD12,
MLLT11, IVNS1ABP, CYP4B1, PKP1, CLEC2B, SLC38A1, LYPD3, ANGPT2, GUCY2C, MYO1B, NDNF, STC1, FHL1, ATP10D, MX1, PPP1R15A, PEA15, ESM1, F2RL1, CKM, JAK1, HILPDA, SERPINB4, TAGLN, SPRR1A,
TIE1, CA12, PAWR, ALDH1A2, ELOVL4, RCAN1, NCF2, SMPX, CDH5, ANXA2, FXYD3, EXT1, RAPGEF4, SELENOP, TNNI1, PIP, GARRE1, KLF5, PWP1, KLF6, RAB21, APOLD1, PDE4B, IFIH1, LMO2,
CDKN1A, ARNT2, FMOD, GBP1, YWHAH, PLCB1, BLNK, WARS1, NELL1, DDX10, NOTCH3, SIRT3, ZYX, NCOA1, LGALS3, RAPGEF5, RADX, IRF8, S100A9, RFTN1, GRB7, EHD3, NPIPB3, RIDA, CD1E,
ENPEP, NEDD9, CASP2, MYH3, PMAIP1, MYOT, PCSK5, SLC35A3, CRIP1, FOSL2, TFCP2, TCAP, MAP4K4, DMTF1, PLEKHM1, TNNI2, EZR, USP18, HSPH1, HLA-DPA1, PREPL, SEC14L1, MYOM2, EPHB6, MCL1
